Calcitriol-0.04 mg/kg in CMC-Rat-Heart-5d
Rattus norvegicus, Enrichr library DrugMatrix

Set type: genes differentially expressed in rat or human cells and tissues after a compound
Resource: https://ntp.niehs.nih.gov/drugmatrix/

Up-regulated or higher (293):
Myadm, Gnb1, Ostf1, Flna, Cpeb4, C1qbp, Uba2, Depp1, Auh, Klf9, Cox6a2, Cavin3, Rin2, Hadhb, Kcna2, Eif3g, Mrps35, Nme2, Septin2, Rpl21, Vdac2, Snw1, Atp1b1, Hprt1, Lgals3,
Psma6, Anp32e, Ndufb7, Atp5f1a, Tmem50a, Selenoh, Atp6v1c1, Penk, Degs1, Vegfa, Fam162a, Hbs1l, Ptpn11, Enc1, Plod2, Cdc42, Ybx1, Bag3, Cstb, Mrpl43, Bfar, Rpl10a, Lyve1, Emc3, Unc93b1,
Bri3, Mgp, Lmcd1, Cotl1, Klc1, Col6a1, Hnrnpk, Rhot1, Armc10, Rpl6, Pgap6, Stmp1, Tubb4b, Fcf1, Zfp36l2, Cdk11bl1, Rps3a, Cd53, Anxa5, Lrp1, Gask1b, Rps19, Cav1, Col6a3, Thbs4,
Txnip, LOC690109, Ppp3ca, Rps8, Rpl39, Spp1, Wbp2, Rps6, Uqcrh, Rraga, Atp6ap2, Wdr1, Eef1b2, Rps15, Ndufb11, Pcbp1, Vim, Ivns1abp, Ywhah, Oxr1, Micos10, Vamp5, Cd36, Rps20, Mtarc2,
Hspb6, Hmgn1, Qki, Serping1, Ddx27, Cdc50a, Psma2, Rps17, Ramp2, Rbp1, Aifm1, Gda, Tpt1, Retreg1, Eif5, Gpnmb, Atp5f1c, Tmem147, Dync1li2, Gbe1, Itm2c, Usp18, Ankmy2, Dcn, Gspt1,
Prelid1, Pacc1, Coa5, Rpl23, S100a4, Ldhb, Nap1l4, Csde1, Ndufs2, RT1-Da, RGD1561181, Pole4, Npm1, Amfr, Rpl12, Cul3, Ctla2a, Nop53, Rps10, Glul, RT1-DMb, Resf1, Lix1l, Calm3, Snrpel1,
Psmd2, Tmed10, Igfbp3, Postn, Pkig, Clec4a3, Cdk19, Pecr, Lsm14a, Tmem134, Lmod2, Stat3, Sod1, Capg, Fhl1, Sdhb, Ndufaf8, Ndufa3, Wbp1l, Rnase4, Galnt2, Clu, Stk10, Pcolce, Ccl6,
Git2, Oas1k, Aif1, Lilrb4, Ypel3, Pnp, Ndufa5, Tns1, Hnrnpm, Mtdh, Use1, Stat2, Ppfibp1, Cebpd, Ubl3, Slc25a4, Isg20l1, Nap1l1, Rheb, Ctss, Lsp1, Ddx6, Cdv3l1, Mrfap1, Ccn2,
Pnpla2, Serp1, Atp5mc1, Tmed9, Rps11, Rnaset2, Grn, Fh, Mfap5, Cisd1, Tcp11l2, Gmfg, Cryab, Podxl, Gpcpd1, Tsc22d4, Itpa, Lyz2, Rpl32, Atp6v1a, LOC120101643, Tpm2, Fmc1, Dusp2, C2,
Bhlhe41, Lgals1, Sf3b2, Adprhl1, Rbm8a, Ddc, Sparc, Sfr1, Atp6v0b, Bzw1, Arl2bp, Itgb1, Cd63, Fam111a, Furin, Nsmaf, Anapc11, Txn1, Rbm3, Ctsl, Pdk4, Fam98a, Apoe, Nfe2l2, Ciapin1,
Ppp1r3c, Tyrobp, Tcea3, Tbca, Sult1a1, Sumo3, Dst, Ube2b, Tspan3, Spsb1, Etfb, Arrdc2, Lcn2, Churc1, Cpne3, Cd14, Col5a1, Mtx2, Tceal9, Psmd6, Txlnb, Pdp1, Eef1g, Rbpms, Gadd45a,
Ptcd3, Tnc, Anxa1, Selenop, Skap2, Eif3h, C1qc, Npc2, Cr1l, Irf7, Zfand6, Snx5, Gpc1, Cops9, Abra, Atp5mc3, Decr1, Laptm5

Down-regulated or lower (307):
Acaa2, Acadl, Acadm, Acads, Acadvl, Ackr3, Acot13, Acsl1, Acta1, Actn2, Adora3, Ahdc1, Ak3, Akr1b1, Akt1, Akt2, Alas1, Alas2, Alkbh3, Alpk3, Ankrd10, Araf, Arf5, Arhgap21, Arl6ip5,
Atp5f1d, Atp5mc2, Atp5mf, Atp5pb, Atp5po, Babam2, Bag6, Banf1, Bckdhb, Bckdk, Bmal1, Bola3, Bsg, Bzw2, Camk1, Casq1, Casq2, Cavin1, Cavin2, Cbx6, Ccdc141, Ccng1, Cd74, Chchd3, Chkb,
Chordc1, Chst10, Ckm, Col4a5, Coq3, Coq5, Cox18, Cox5a, Cox7b, Cpt2, Crat, Cs, Csrp3, Ctbp1, Cycs, Dcxr, Dhrs11, Dhrs7c, Dlat, Dnajc15, Dnpep, Doc2g, Dot1l, Dsp, Dusp3,
Eci3, Eef2, Efnb3, Efr3a, Egln3, Eif4a1, Eif4g2, Eln, Emc10, Ezr, Faap24, Fabp4, Fahd2a, Fam89b, Fblim1, Fhl2, Fitm1, Fkbp1a, Fos, Fth1, Fzd5, G0s2, Gclm, Gdi2, Gfm1,
Ghdc, Git1, Gja1, Glod5, Gmpr, Got2, Gpsm1, Gpx3, Gstp1, Gypc, Hacd1, Hadh, Hand1, Hcfc1r1, Hdac7, Herpud1, Hhatl, Hibadh, Hk1, Hrc, Hspa8, Hspb7, Hspb8, Hspe1, Ibsp,
Id3, Idh3g, Igfbp5, Immt, Inha, Inpp5a, Isca1, Itgb1bp2, Kgd4, Khk, Kiaa1191, Kmt2b, Kmt5a, Lage3, Lamb2, Ldb3, Ldha, Ldhal1, Lias, LOC100125365, Lrrc4b, Ltbp4, Lzts2, Macrod1, Maf1,
Map1a, Mbd3, Mcrip2, Mdh2, Me3, Med25, Mfn2, Mgat3, Miga2, Mims1, Mlip, Mlycd, Mmp15, Mpc1, Mpst, Mrpl11, Mrpl16, Mrpl17, Mrpl28, Mrpl9, Mrps16, Mrps23, Mrps5, Msrb1, Mtus1,
Myadml2, Mybpc3, Myl3, Mylk3, Ndrg4, Ndufa10l1, Ndufb10, Ndufb5, Ndufb8, Ndufs6, Ndufv2, Nlgn2, Nnt, Nploc4, Nptxr, Nr0b2, Nr2f6, Nrep, Nudt4, Obscn, Oxa1l, Pabir1, Pacsin2, Pcca, Pccb,
Pcsk6, Pde4dip, Pdk1, Pdk2, Pdlim3, Pfkm, Pgk1, Pgm1, Phldb1, Phospho1, Pkdcc, Pklr, Pla2g5, Plec, Pln, Plpp7, Pmm2, Polr2f, Popdc2, Ppif, Ppp1cc, Ppp1r18, Ppp2r1b, Prdx2, Prph,
Psma1, Psmb7, Ptges2, Rab11b, Rab3a, Rabl6, Raly, Rangrf, Rcan2, RGD1561117, Rnf10, Rnf7, Rpsa, Rtn2, Rxrg, S100a16, Sccpdh, Scn1b, Scn7a, Sdf4, Selenbp1, Selenow, Serf2, Sert1, Sgta,
Sh3bgr, Shank3, Slain2, Slc12a7, Slc25a20, Slc25a3, Slc2a4, Slc35f5, Slc38a2, Slc48a1, Slc4a3, Slc6a8, Sln, Smad5, Smim7, Smpd1, Smtn, Sod2, Sorbs1, Sorbs2, Sox18, Spink8, St3gal5, Strn4, Stx17,
Sugp2, Swi5, Tacr1, Tarbp2, Tfrc, Tie1, Timm13, Tle5, Tln1, Tmem14c, Tmem41a, Tmem50b, Tmem65, Tmod1, Tnni3k, Tnnt2, Tpd52l1, Tpm1, Tsc22d1, Tspan12, Ttc1, Tuba1b, Txndc15, Ucp2, Unc119,
Uqcc1, Uqcrc2, Urod, Vdac3, Vegfb, Vps51, Wsb2
